Set: CPC014 A375 6H-s1035-10.0
Species: Homo sapiens
Database: Enrichr library LINCS L1000 Chem Pert
Set type: genes differentially expressed after treatment with a drug or compound
Resource: https://clue.io/

Up-regulated or higher (56):
ADAM10 ADCY2 ADD3 ADH5 AFF1 ARID5A ASRGL1 BTF3P11 C2CD5 C5 CALU CBLL1 CCL25 CDH3 CHRNA9 CLTB CPA4 CPED1 CTF1 DNAH17 DNAH9 DPT DYNC2LI1 ERAP1 FAM120A
FBXO21 FOSL1 GFPT1 GGCX GRID2 HSD17B11 HUNK HUS1 IL22RA1 INVS ITGA2B JUN KCND3 MAIP1 MNAT1 MTHFD2 MVB12B NOX4 PRUNE1 PTK2B RBM15B RNF34 SHB SLC27A3 SNCA
SYNRG THAP11 TNK2 TRIM13 UBE2C ZNF821

Down-regulated or lower (24):
- ADAMTS8 (ADAM metallopeptidase with thrombospondin type 1 motif 8)
- ALDH3B1 (aldehyde dehydrogenase 3 family member B1)
- CAPN10 (calpain 10)
- CHD8 (chromodomain helicase DNA binding protein 8)
- COMMD8 (COMM domain containing 8)
- CREBBP (CREB binding lysine acetyltransferase)
- CTTN (cortactin)
- CYP4A11 (cytochrome P450 family 4 subfamily A member 11)
- DTNA (dystrobrevin alpha)
- EGFR (epidermal growth factor receptor)
- EHD3 (EH domain containing 3)
- FPGS (folylpolyglutamate synthase)
- GCAT (glycine C-acetyltransferase)
- GDPD5 (glycerophosphodiester phosphodiesterase domain containing 5)
- GOLPH3 (golgi phosphoprotein 3)
- GPAA1 (glycosylphosphatidylinositol anchor attachment 1)
- HAVCR1 (hepatitis A virus cellular receptor 1)
- HTR5A (5-hydroxytryptamine receptor 5A)
- LCOR (ligand dependent nuclear receptor corepressor)
- PAGR1 (PAXIP1 associated glutamate rich protein 1)
- RBKS (ribokinase)
- SNHG20 (small nucleolar RNA host gene 20)
- VAT1 (vesicle amine transport 1)
- ZWILCH (zwilch kinetochore protein)
